# BRD-K03568209_7-hydroxy-2,3,4,5-tetrahydro-1H-[1]benzofuro[2,3-c]azepin-1-one_A375_24.0_h_10.0_um

Organism: Homo sapiens
Source: Harmonizome dataset LINCS L1000 CMAP Signatures of Differentially Expressed Genes for Small Molecules
Set type: small molecule perturbation
Association: gene-small molecule associations by differential expression of gene following small molecule perturbation
Measurement: gene expression by L1000 assay

Increased expression (36):
1060P11.3, ANXA3, APP, CASP3, CCNE2, CD200, CDC45, CELF2, DNTT, DPYSL2, FAM171A1, FRZB, GUCY1B1, H1-2, H2AC6, H2BC12L, H2BC5, HSPA8, IL17RB, KLF4, LYSET, MRPS16, MT1M, MTSS1, MUC16,
PAWR, PDE4DIP, PRR7, PXMP2, RFC5, SKIC8, TIMM9, TMSB15A, TSPYL5, UCHL1, ZNF32

Decreased expression (58):
- ADGRG1 (adhesion G protein-coupled receptor G1)
- ADGRG2 (adhesion G protein-coupled receptor G2)
- AKAP13 (A-kinase anchoring protein 13)
- ALDH1A1 (aldehyde dehydrogenase 1 family member A1)
- APOD (apolipoprotein D)
- AQP3 (aquaporin 3 (Gill blood group))
- ATP2B4 (ATPase plasma membrane Ca2+ transporting 4)
- CD55 (CD55 molecule (Cromer blood group))
- COL4A1 (collagen type IV alpha 1 chain)
- COL4A5 (collagen type IV alpha 5 chain)
- COL5A2 (collagen type V alpha 2 chain)
- CPD (carboxypeptidase D)
- CSGALNACT1 (chondroitin sulfate N-acetylgalactosaminyltransferase 1)
- DHRS3 (dehydrogenase/reductase 3)
- E2F2 (E2F transcription factor 2)
- ERMP1 (endoplasmic reticulum metallopeptidase 1)
- ETV1 (ETS variant transcription factor 1)
- FKBP11 (FKBP prolyl isomerase 11)
- FNDC3B (fibronectin type III domain containing 3B)
- GBP2 (guanylate binding protein 2)
- GLRX (glutaredoxin)
- GOLGA8A (golgin A8 family member A)
- GPI (glucose-6-phosphate isomerase)
- GSN (gelsolin)
- GZMB (granzyme B)
- IGFBP3 (insulin like growth factor binding protein 3)
- IGFBP5 (insulin like growth factor binding protein 5)
- KRT18 (keratin 18)
- LAMA4 (laminin subunit alpha 4)
- LAMB1 (laminin subunit beta 1)
- LRP10 (LDL receptor related protein 10)
- MIA (MIA SH3 domain containing)
- MVP (major vault protein)
- NBL1 (NBL1, DAN family BMP antagonist)
- NNMT (nicotinamide N-methyltransferase)
- PDGFD (platelet derived growth factor D)
- PRF1 (perforin 1)
- PRKAR1A (protein kinase cAMP-dependent type I regulatory subunit alpha)
- PRKCD (protein kinase C delta)
- RALGDS (ral guanine nucleotide dissociation stimulator)
- RARRES1 (retinoic acid receptor responder 1)
- REEP5 (receptor accessory protein 5)
- S100A2 (S100 calcium binding protein A2)
- SELENBP1 (selenium binding protein 1)
- SLC2A1 (solute carrier family 2 member 1)
- SMAD3 (SMAD family member 3)
- SPINK1 (serine peptidase inhibitor Kazal type 1)
- STX1A (syntaxin 1A)
- TCF4 (transcription factor 4)
- TCN1 (transcobalamin 1)
- TFPI (tissue factor pathway inhibitor)
- TGFBI (transforming growth factor beta induced)
- TGFBR2 (transforming growth factor beta receptor 2)
- TGM2 (transglutaminase 2)
- TIMP3 (TIMP metallopeptidase inhibitor 3)
- TRIB2 (tribbles pseudokinase 2)
- TSPAN13 (tetraspanin 13)
- WDTC1 (WD and tetratricopeptide repeats 1)
